Gene list: CASP8AP2
Species: Homo sapiens
Database: Harmonizome dataset CM4AI KOLF21J CRISPRi Gene Perturbation Atlas
Description: caspase 8 associated protein 2. This protein is highly similar to FLASH, a mouse apoptotic protein identified by its interaction with the death-effector domain (DED) of caspase 8. Studies of FLASH protein suggested that this protein may be a component of the death-inducing signaling complex that includes Fas receptor, Fas-binding adapter FADD, and caspase 8, and plays a regulatory role in Fas-mediated apoptosis. Alternative splicing results in multiple transcript variants encoding the same protein.[provided by RefSeq, Nov 2008] (NCBI Entrez Gene Database, 9994)
Set type: gene perturbation
Association: gene-gene perturbation associations by differential expression of gene A following perturbation of gene B
Measurement: gene expression by RNA-seq

Increased expression (44):
- ATP8B1 (ATPase phospholipid transporting 8B1)
- MATN1 (matrilin 1)
- PHC2 (polyhomeotic homolog 2)
- CALCB (calcitonin related polypeptide beta)
- KPNA3 (karyopherin subunit alpha 3)
- ARPC5 (actin related protein 2/3 complex subunit 5)
- ATP6V0A2 (ATPase H+ transporting V0 subunit a2)
- FBXO21 (F-box protein 21)
- KLF10 (KLF transcription factor 10)
- ZBTB8B (zinc finger and BTB domain containing 8B)
- ATG16L1 (autophagy related 16 like 1)
- HERC3 (HECT and RLD domain containing E3 ubiquitin protein ligase 3)
- NRCAM (neuronal cell adhesion molecule)
- SYT3 (synaptotagmin 3)
- CLVS2 (clavesin 2)
- KLF11 (KLF transcription factor 11)
- GFRA1 (GDNF family receptor alpha 1)
- PTPRN (protein tyrosine phosphatase receptor type N)
- CCNT1 (cyclin T1)
- ST3GAL1 (ST3 beta-galactoside alpha-2,3-sialyltransferase 1)
- INKA2 (inka box actin regulator 2)
- TMEM170B (transmembrane protein 170B)
- SPATC1 (spermatogenesis and centriole associated 1)
- ZNF600 (zinc finger protein 600)
- PAN2 (poly(A) specific ribonuclease subunit PAN2)
- PRXL2C (peroxiredoxin like 2C)
- CYB561D2 (cytochrome b561 family member D2)
- FAM131A (family with sequence similarity 131 member A)
- B3GALNT1 (beta-1,3-N-acetylgalactosaminyltransferase 1 (Globoside blood group))
- RWDD2B (RWD domain containing 2B)
- TAC1 (tachykinin precursor 1)
- MPND (MPN domain containing)
- MCAM (melanoma cell adhesion molecule)
- HDAC8 (histone deacetylase 8)
- ABCG1 (ATP binding cassette subfamily G member 1)
- ACOX3 (acyl-CoA oxidase 3, pristanoyl)
- UNC119B (unc-119 lipid binding chaperone B)
- USP34 (ubiquitin specific peptidase 34)
- COL5A2 (collagen type V alpha 2 chain)
- SYTL5 (synaptotagmin like 5)
- LRRC3B (leucine rich repeat containing 3B)
- F13A1 (coagulation factor XIII A chain)
- SPHK2 (sphingosine kinase 2)
- CHMP4C (charged multivesicular body protein 4C)

Decreased expression (63):
ALG6, CHCHD5, ATL3, UTP25, TAFA2, STXBP2, ZSWIM4, CCNG2, BRD10, MLLT1, ATG2A, ADAMTS1, VAMP7, ZNF791, COX18, GDF11, SLC38A12, METTL25B, UQCC4, BUB1B-PAK6, SLC66A2, ACAP3, TMOD2, USP3, ZMYM6,
DOK5, ANKRA2, TXNRD2, TMEM125, SPATA6L, COL5A1, FSTL4, APCDD1L, DDX39A, TBCC, MAP3K12, IL4R, ANKRD35, ZNF248, TMEM184C, CLPB, PROSER2, THNSL1, HNF4G, FBN3, TPCN1, LTA4H, PGS1, CEBPG, MET,
NPC1, A1BG, DNAAF5, HAPLN4, EFR3A, NR1H3, JAM3, IRX2, PET117, SEC31A, TSPO, MYOF, PHTF1
